Gene list: LJP005 HS578T 24H-mitoxantrone-3.33
Species: Homo sapiens
Database: Enrichr library LINCS L1000 Chem Pert
Set type: genes differentially expressed after treatment with a drug or compound
Resource: https://clue.io/

Up-regulated or higher (141):
PRR7 PGRMC1 CXCL5 EMP3 ERBB4 CFD C3 FABP4 STT3A ASPN GPC4 BAG2 CLU TKTL1 CPVL SERPINA3 TSPAN6 ST14 STC1 CCL20 MMP9 COMP PDZK1IP1 PTGER3 DIAPH2
ADIPOR1 TFAP2B PRAME TIMP3 ADI1 AMFR TSPAN7 LCN2 IFIT1 SH3BGRL CA12 SEMA3C IFITM1 ADRB2 ADH1B CD9 PTGDS TSPAN13 HNRNPL SCGB2A2 FAM171A1 PLIN1 EIF5A CYFIP2 TMBIM6
HSD11B1 IGFBP5 SPP1 P4HA1 LRBA C1QTNF3 FGF13 PALLD SLIT2 CXCL12 PAN2 MFAP5 ADIPOQ OSBPL8 ABHD14A CYBA TUSC3 SCNN1A CLTB ITM2C PRKCQ RUBCNL GHR RHOQ GREM1
MAN1A1 MMD RAC2 SERPING1 PRKCB CXADR TNC PAX8 CCL19 KCNMA1 TMEM14B IL7R CFH EPCAM FHL1 CD36 TMEM259 PRKAR2B SFRP1 COL4A5 MOXD1 S100A9 KIAA0485 SH3BGR RASGRP1
MXRA7 FAM149A SPON1 OCA2 IKBKE GUK1 ATRAID UGT2B28 RTN3 GPX3 ALDH1A3 EPHA3 EPHX1 F12 PLAT SEL1L3 RRAGD FKBP14 TMT1A F13A1 COL11A1 WIF1 CPA3 IFITM3 ISG15
NOS3 CHPT1 SLC26A2 CYB5R1 UCHL1 MDFIC PDE1A GSN RARRES2 LTBP1 SFRP4 GPM6A EXPH5 KNG1 FBLN1 SERPINF1

Down-regulated or lower (96):
ISG20L2 KAZN PLCXD1 IRS2 IER3 TRAM2 S100P IFI16 FOSL1 CANT1 IFRD1 RGS1 AZGP1 GADD45B AHNAK2 MYC SERPINB2 ARHGEF2 RNF19B FBL JMJD6 HES1 IER2 RYBP HOXB2
SOX9 EFNA1 NUP62 RRS1 TM4SF1 VAPB GSDME UPP1 NR2F6 NFIL3 DDIT4 MAT2A C2CD5 DKK1 RET PDGFA BAG3 SAMSN1 PCNA HSPA6 IER5 DLK1 ZFP36L1 SERPINB9 DNAJA1
CDC42EP3 CCNB2 MAFF HSPA8 TIMM9 AURKA VEGFA VGLL4 SLC2A3 PACSIN2 MCL1 PHLDA1 SLC25A6 HSPH1 SYNCRIP SRGN PLIN2 MID1IP1 TOMM70 TES TXLNA DNAJB1 TOP2A DUSP5 FOSL2
LPAR6 CDC20 GABRP KRT14 COA3 ABCF3 EGR2 CDC25B TIPARP PUF60 PMP22 HSPA1A CCNA2 TUBB4B HMOX1 FOXO3 HMGCS1 KIF20A KIF2C TUBB3 SGK1
